Vinblastine (sulfate)_SNU-423
Homo sapiens, Harmonizome dataset Tahoe Therapeutics Tahoe 100M Perturbation Atlas

Vinblastine (sulfate) perturbation in SNU-423 cell line (Tahoe Therapeutics)

Set type: drug perturbation
Association: gene-drug perturbation associations by differential expression of gene following drug perturbation
Measurement: gene expression by RNA-seq

Increased expression (100):
- FN1 (fibronectin 1)
- SOD2 (superoxide dismutase 2)
- TRIO (trio Rho guanine nucleotide exchange factor)
- VCL (vinculin)
- HDAC9 (histone deacetylase 9)
- SPARC (secreted protein acidic and cysteine rich)
- IQCJ-SCHIP1 (IQCJ-SCHIP1 readthrough)
- VCAN (versican)
- MYH9 (myosin heavy chain 9)
- HSP90AB1 (heat shock protein 90 alpha family class B member 1)
- EDIL3 (EGF like and discoidin domains 3)
- DST (dystonin)
- IFIT2 (interferon induced protein with tetratricopeptide repeats 2)
- PLIN2 (perilipin 2)
- IMMP2L (inner mitochondrial membrane peptidase subunit 2)
- HMGA2 (high mobility group AT-hook 2)
- IGFN1 (immunoglobulin like and fibronectin type III domain containing 1)
- B2M (beta-2-microglobulin)
- DCBLD2 (discoidin, CUB and LCCL domain containing 2)
- IFIT3 (interferon induced protein with tetratricopeptide repeats 3)
- ITGA2 (integrin subunit alpha 2)
- VEGFA (vascular endothelial growth factor A)
- LAMP2 (lysosome associated membrane protein 2)
- LDHA (lactate dehydrogenase A)
- ZSWIM6 (zinc finger SWIM-type containing 6)
- MAGI2 (membrane associated guanylate kinase, WW and PDZ domain containing 2)
- HSP90B1 (heat shock protein 90 beta family member 1)
- PDIA3 (protein disulfide isomerase family A member 3)
- FNDC3B (fibronectin type III domain containing 3B)
- APLP2 (amyloid beta precursor like protein 2)
- GBE1 (1,4-alpha-glucan branching enzyme 1)
- RIGI (RNA sensor RIG-I)
- CALR (calreticulin)
- BNIP3 (BCL2 interacting protein 3)
- WWOX (WW domain containing oxidoreductase)
- GPC6 (glypican 6)
- MSN (moesin)
- OPTN (optineurin)
- ENO1 (enolase 1)
- BICC1 (BicC family RNA binding protein 1)
- AKAP9 (A-kinase anchoring protein 9)
- PPFIBP1 (PPFIB scaffold protein 1)
- EIF2AK2 (eukaryotic translation initiation factor 2 alpha kinase 2)
- NR3C1 (nuclear receptor subfamily 3 group C member 1)
- STAT1 (signal transducer and activator of transcription 1)
- VMP1 (vacuole membrane protein 1)
- RAD51B (RAD51 paralog B)
- HIVEP2 (HIVEP zinc finger 2)
- PALLD (palladin, cytoskeletal associated protein)
- TENT5A (terminal nucleotidyltransferase 5A)
- SAMD9 (sterile alpha motif domain containing 9)
- IFIT1 (interferon induced protein with tetratricopeptide repeats 1)
- EEF1A1 (eukaryotic translation elongation factor 1 alpha 1)
- NEDD4L (NEDD4 like E3 ubiquitin protein ligase)
- SFTPA2 (surfactant protein A2)
- ATXN1 (ataxin 1)
- IFI6 (interferon alpha inducible protein 6)
- MX1 (MX dynamin like GTPase 1)
- MACF1 (microtubule actin crosslinking factor 1)
- ANKS1B (ankyrin repeat and sterile alpha motif domain containing 1B)
- ABL2 (ABL proto-oncogene 2, non-receptor tyrosine kinase)
- PKM (pyruvate kinase M1/2)
- PCBP2 (poly(rC) binding protein 2)
- PARP14 (poly(ADP-ribose) polymerase family member 14)
- PABPC1 (poly(A) binding protein cytoplasmic 1)
- FBXL7 (F-box and leucine rich repeat protein 7)
- FHIT (fragile histidine triad diadenosine triphosphatase)
- EIF4G2 (eukaryotic translation initiation factor 4 gamma 2)
- SVIL (supervillin)
- PDIA6 (protein disulfide isomerase family A member 6)
- TRIP12 (thyroid hormone receptor interactor 12)
- GOLGB1 (golgin B1)
- INTS6 (integrator complex subunit 6)
- CITED2 (Cbp/p300 interacting transactivator with ED-rich tail 2)
- IGFBP7 (insulin like growth factor binding protein 7)
- SPTBN1 (spectrin beta, non-erythrocytic 1)
- PRELID2 (PRELI domain containing 2)
- FNIP1 (folliculin interacting protein 1)
- TIMP2 (TIMP metallopeptidase inhibitor 2)
- PDLIM5 (PDZ and LIM domain 5)
- SFRP1 (secreted frizzled related protein 1)
- PMP22 (peripheral myelin protein 22)
- AUTS2 (activator of transcription and developmental regulator AUTS2)
- SOX5 (SRY-box transcription factor 5)
- SETX (senataxin)
- CPEB4 (cytoplasmic polyadenylation element binding protein 4)
- TGFBI (transforming growth factor beta induced)
- HUWE1 (HECT, UBA and WWE domain containing E3 ubiquitin protein ligase 1)
- TNIP1 (TNFAIP3 interacting protein 1)
- COL1A2 (collagen type I alpha 2 chain)
- NAV1 (neuron navigator 1)
- COL8A1 (collagen type VIII alpha 1 chain)
- SPOCK1 (SPARC (osteonectin), cwcv and kazal like domains proteoglycan 1)
- HELZ (helicase with zinc finger)
- C6orf62 (chromosome 6 open reading frame 62)
- SP100 (SP100 nuclear body protein)
- SQSTM1 (sequestosome 1)
- JMJD1C (jumonji domain containing 1C)
- BBS9 (Bardet-Biedl syndrome 9)
- PHLDA1 (pleckstrin homology like domain family A member 1)

Decreased expression (100):
- AKAP12 (A-kinase anchoring protein 12)
- VIM (vimentin)
- TPT1 (tumor protein, translationally-controlled 1)
- TMSB10 (thymosin beta 10)
- MT2A (metallothionein 2A)
- NAMPT (nicotinamide phosphoribosyltransferase)
- NDRG1 (N-myc downstream regulated 1)
- UGCG (UDP-glucose ceramide glucosyltransferase)
- NAP1L1 (nucleosome assembly protein 1 like 1)
- PTMA (prothymosin alpha)
- RPS24 (ribosomal protein S24)
- RPS3 (ribosomal protein S3)
- PGK1 (phosphoglycerate kinase 1)
- RPL35A (ribosomal protein L35a)
- WSB1 (WD repeat and SOCS box containing 1)
- GNAS (GNAS complex locus)
- ZMYND8 (zinc finger MYND-type containing 8)
- PAPPA (pappalysin 1)
- MARCKS (myristoylated alanine rich protein kinase C substrate)
- IER3 (immediate early response 3)
- KDM3A (lysine demethylase 3A)
- HLA-B (major histocompatibility complex, class I, B)
- ADM (adrenomedullin)
- ELL2 (elongation factor for RNA polymerase II 2)
- BTG1 (BTG anti-proliferation factor 1)
- RPL26 (ribosomal protein L26)
- ERO1A (endoplasmic reticulum oxidoreductase 1 alpha)
- ACTG1 (actin gamma 1)
- P4HA2 (prolyl 4-hydroxylase subunit alpha 2)
- RPL9 (ribosomal protein L9)
- RPL36A (ribosomal protein L36a)
- SLC38A1 (solute carrier family 38 member 1)
- RPL23 (ribosomal protein L23)
- RPS8 (ribosomal protein S8)
- RPS19 (ribosomal protein S19)
- RPS21 (ribosomal protein S21)
- RAI1 (retinoic acid induced 1)
- KLF6 (KLF transcription factor 6)
- RPL12 (ribosomal protein L12)
- RPL37A (ribosomal protein L37a)
- ARL6IP1 (ARL6 interacting reticulophagy regulator 1)
- RPL11 (ribosomal protein L11)
- BASP1 (brain abundant membrane attached signal protein 1)
- RPS6 (ribosomal protein S6)
- RPLP1 (ribosomal protein lateral stalk subunit P1)
- IGFBP3 (insulin like growth factor binding protein 3)
- RPS4X (ribosomal protein S4 X-linked)
- CAVIN1 (caveolae associated protein 1)
- KPNB1 (karyopherin subunit beta 1)
- EIF1 (eukaryotic translation initiation factor 1)
- MT1X (metallothionein 1X)
- NT5C2 (5'-nucleotidase, cytosolic II)
- NPEPPS (aminopeptidase puromycin sensitive)
- RABGEF1 (RAB guanine nucleotide exchange factor 1)
- MAP3K5 (mitogen-activated protein kinase kinase kinase 5)
- WDFY1 (WD repeat and FYVE domain containing 1)
- RACK1 (receptor for activated C kinase 1)
- RPS27A (ribosomal protein S27a)
- RPL31 (ribosomal protein L31)
- ATP13A3 (ATPase 13A3)
- RPLP2 (ribosomal protein lateral stalk subunit P2)
- FTL (ferritin light chain)
- MXI1 (MAX interactor 1, dimerization protein)
- RPS23 (ribosomal protein S23)
- ERGIC1 (endoplasmic reticulum-golgi intermediate compartment 1)
- PNRC1 (proline rich nuclear receptor coactivator 1)
- EGFR (epidermal growth factor receptor)
- RPL38 (ribosomal protein L38)
- ARFGAP3 (ARF GTPase activating protein 3)
- RTN4 (reticulon 4)
- RPL37 (ribosomal protein L37)
- RBPJ (recombination signal binding protein for immunoglobulin kappa J region)
- ADAMTS6 (ADAM metallopeptidase with thrombospondin type 1 motif 6)
- EIF2S3 (eukaryotic translation initiation factor 2 subunit gamma)
- DEK (DEK proto-oncogene)
- RPS13 (ribosomal protein S13)
- RPL32 (ribosomal protein L32)
- SDC4 (syndecan 4)
- SNX14 (sorting nexin 14)
- RPL5 (ribosomal protein L5)
- YBX3 (Y-box binding protein 3)
- NUCKS1 (nuclear casein kinase and cyclin dependent kinase substrate 1)
- ANLN (anillin, actin binding protein)
- CADM1 (cell adhesion molecule 1)
- RPL27A (ribosomal protein L27a)
- HSPA5 (heat shock protein family A (Hsp70) member 5)
- RPL35 (ribosomal protein L35)
- RPL19 (ribosomal protein L19)
- HNRNPH1 (heterogeneous nuclear ribonucleoprotein H1)
- RPL30 (ribosomal protein L30)
- POLR2A (RNA polymerase II subunit A)
- TPM4 (tropomyosin 4)
- RPL36 (ribosomal protein L36)
- PTPRF (protein tyrosine phosphatase receptor type F)
- LMNA (lamin A/C)
- WDR45B (WD repeat domain 45B)
- RPL34 (ribosomal protein L34)
- SLC25A5 (solute carrier family 25 member 5)
- GAPDH (glyceraldehyde-3-phosphate dehydrogenase)
- RPS12 (ribosomal protein S12)
